# BATF KD HUMAN GSE50588 CREEDSID GENE 2803 DOWN

Organism: Homo sapiens
Source: ChEA3 benchmark signatures
Content: genes that go down after a single transcription factor is knocked out, knocked down or overexpressed (GEO study)

Genes (293):
YWHAZ, CDCA8, LSM3, ADM, SNX1, PLK4, PAXBP1, IDI1, LBR, BIRC3, PIEZO1, HARS2, B3GNT2, WDR75, CLOCK, TMBIM1, MATR3, ZNF326, WDR73, RNF141, AP3M2, CCAR2, NUF2, CEP295, FANCG,
TPRG1, QRSL1, FAM110A, CCN2, NMT1, ZW10, SRF, ATP2A2, HNRNPH1, CR2, EIF4H, FAHD2B, FHL3, MCM7, DEAF1, TRIM11, CLEC17A, INTS6, EIF3J-DT, CEP20, MED7, WASHC1, CYCSP52, ZFP36L1, IQCC,
TNF, GCAT, STRN3, OXTR, BTG2, CFDP1, ZC3H10, IFITM3, SNRPD3, KLHL23, TIGD5, SUGP2, RPL37, AMDHD2, RNF32, RAD54L2, INO80D, IRF7, PPP1R10, STING1, SLC25A16, FNBP4, SLC49A4, IFITM2, TMEM79,
CHTOP, APBB3, PSMB1, DHX40, SNORD16, ZNF700, HJURP, ZNF839, AICDA, LGMN, RETREG3, MCF2L2, CLCC1, PTGES3L-AARSD1, CARD8, WDR91, LMAN1, PARP14, PDHA1, DSCC1, RMDN3, IFIT1, IL32, GDI2, PARL,
NUP107, NLGN2, CTNNA2, PRR32, ASCL1, PRRC2A, ILDR1, RPL39L, PIAS4, RPL8, DDIAS, SNX5, TMEM8B, BUD13, SYNJ2BP, MRPL3, CNTRL, TICAM1, SNAPC4, SLC7A11, CCDC50, ALOX5AP, ITPR3, PER2, DNA2,
GOLGA8B, ATP6V1E2, ZNHIT2, CD300A, ITPRIPL2, ARHGAP33, SERPINB9, MORF4L2, VPS72, HNRNPA1, CHST14, ZC3H12C, CRTAP, CENPV, NEUROG2, MKLN1, PRR5, ATF5, LSP1, MAU2, ADCY6, CLDN15, MAP3K4, RBSN, VOPP1,
SLC25A44, TIMMDC1, SEH1L, PLXNB1, DMTF1, ZNF337, QTRT2, FRS3, CD86, WDR4, IRF5, KCNH6, DDX55, CCDC138, CERKL, MYB, PHKA1, ZBTB5, RALB, DCAF16, TGDS, FAM216A, PIGV, ARPC4, PRPF6,
TRMT6, TPI1, URGCP, CMKLR2, NUCLEOLIN, RRP9, ZG16B, RAB43, KCTD2, RCC2, RUNX3, ZBTB39, TP63, CNOT11, E2F1, XCL1, FAR2, WDR26, PAAF1, PAK4, SYTL3, CGAS, NMI, PMS2, TOPBP1,
B4GALT5, ZNF784, CTSB, SPN, D2HGDH, NAP1L5, STAT5A, TRIM32, SERTAD2, YWHAE, GTF2H3, TRIM38, ADRA2B, LSG1, IQCB1, HMMR, SKP2, MZB1, SLC2A5, TUBA1B, CHAF1B, IFIT3, NR2C1, BATF, KIF22,
SECISBP2, COL5A1, ANKRD13C-DT, TBX21, SPOCK2, CDKN2D, STAP1, CCNY, MELK, NCAPG, TAF15, HNRNPA1P33, PRC1, CKAP2L, ASAH2B, RGCC, NUP42, SF3B5, ADGRB1, ZNF549, ENTPD7, PFDN2, SNHG1, XIST, EVL,
ZNF721, HINT3, CLDND1, IER3, ALDOA, UBE2T, ZNF124, ARPC1A, GPKOW, PLEKHF2, JMJD1C, CEL, TM7SF3, DDIT4, PGAP2, PTCD1, RUMY1, PPID, CEBPG, ENO2, ZNF664, ICAM1, NPIPB5, PDIA3P1, GNPNAT1,
MYC, WDR45B, SDHA, GSDMB, KAT8, MRTO4, TMEM106C, SLC37A1, HSPD1, UBL4A, PRELID3B, PDE6G, IMPDH2, SIMC1, IL2RB, MCM6, USP22, AFF3
